Gene list: Levobupivacaine (hydrochloride)_A-172
Species: Homo sapiens
Database: Harmonizome dataset Tahoe Therapeutics Tahoe 100M Perturbation Atlas
Description: Levobupivacaine (hydrochloride) perturbation in A-172 cell line (Tahoe Therapeutics)
Set type: drug perturbation
Association: gene-drug perturbation associations by differential expression of gene following drug perturbation
Measurement: gene expression by RNA-seq

Increased expression (100):
- DCBLD2 (discoidin, CUB and LCCL domain containing 2)
- FBN1 (fibrillin 1)
- KCNMA1 (potassium calcium-activated channel subfamily M alpha 1)
- PLAT (plasminogen activator, tissue type)
- LOXL2 (lysyl oxidase like 2)
- SOD2 (superoxide dismutase 2)
- SEPTIN9 (septin 9)
- AKT3 (AKT serine/threonine kinase 3)
- COL3A1 (collagen type III alpha 1 chain)
- ATP13A3 (ATPase 13A3)
- NAV1 (neuron navigator 1)
- TNIP1 (TNFAIP3 interacting protein 1)
- FLNA (filamin A)
- ITGB1 (integrin subunit beta 1)
- EEF2 (eukaryotic translation elongation factor 2)
- MYH9 (myosin heavy chain 9)
- SPTBN1 (spectrin beta, non-erythrocytic 1)
- PSD3 (pleckstrin and Sec7 domain containing 3)
- COL1A2 (collagen type I alpha 2 chain)
- FTH1 (ferritin heavy chain 1)
- NAV2 (neuron navigator 2)
- AUTS2 (activator of transcription and developmental regulator AUTS2)
- SLC6A6 (solute carrier family 6 member 6)
- DPYSL3 (dihydropyrimidinase like 3)
- THBS2 (thrombospondin 2)
- ZNF148 (zinc finger protein 148)
- PLEC (plectin)
- GLS2 (glutaminase 2)
- FLNB (filamin B)
- KLF7 (KLF transcription factor 7)
- HNRNPH1 (heterogeneous nuclear ribonucleoprotein H1)
- GPC6 (glypican 6)
- ARRDC3 (arrestin domain containing 3)
- VPS13C (vacuolar protein sorting 13 homolog C)
- HNRNPU (heterogeneous nuclear ribonucleoprotein U)
- ZEB2 (zinc finger E-box binding homeobox 2)
- RNF145 (ring finger protein 145)
- MARCHF6 (membrane associated ring-CH-type finger 6)
- UBE2E1 (ubiquitin conjugating enzyme E2 E1)
- MTSS1 (MTSS I-BAR domain containing 1)
- NFE2L1 (NFE2 like bZIP transcription factor 1)
- EEF1A1 (eukaryotic translation elongation factor 1 alpha 1)
- NAP1L1 (nucleosome assembly protein 1 like 1)
- TANC2 (tetratricopeptide repeat, ankyrin repeat and coiled-coil containing 2)
- AFDN (afadin, adherens junction formation factor)
- APP (amyloid beta precursor protein)
- TPM3 (tropomyosin 3)
- FAM219A (family with sequence similarity 219 member A)
- SLC22A23 (solute carrier family 22 member 23)
- IQSEC1 (IQ motif and Sec7 domain ArfGEF 1)
- ANKRD36 (ankyrin repeat domain 36)
- CALM2 (calmodulin 2)
- TNFAIP2 (TNF alpha induced protein 2)
- BNIP3L (BCL2 interacting protein 3 like)
- HUWE1 (HECT, UBA and WWE domain containing E3 ubiquitin protein ligase 1)
- SBF2 (SET binding factor 2)
- CLIP2 (CAP-Gly domain containing linker protein 2)
- IGFN1 (immunoglobulin like and fibronectin type III domain containing 1)
- NHS (NHS actin remodeling regulator)
- TTC7A (tetratricopeptide repeat domain 7A)
- HDLBP (high density lipoprotein binding protein)
- RPL3 (ribosomal protein L3)
- PCCA (propionyl-CoA carboxylase subunit alpha)
- NGLY1 (N-glycanase 1)
- TMOD1 (tropomodulin 1)
- AHNAK2 (AHNAK nucleoprotein 2)
- MICAL2 (microtubule associated monooxygenase, calponin and LIM domain containing 2)
- DDX17 (DEAD-box helicase 17)
- OPTN (optineurin)
- ADAM19 (ADAM metallopeptidase domain 19)
- LRRC49 (leucine rich repeat containing 49)
- GULP1 (GULP PTB domain containing engulfment adaptor 1)
- UBC (ubiquitin C)
- ABTB3 (ankyrin repeat and BTB domain containing 3)
- CD59 (CD59 molecule (CD59 blood group))
- PALM2AKAP2 (PALM2 and AKAP2 fusion)
- AFF3 (ALF transcription elongation factor 3)
- RASA2 (RAS p21 protein activator 2)
- ELF2 (E74 like ETS transcription factor 2)
- CYLD (CYLD lysine 63 deubiquitinase)
- MCL1 (MCL1 apoptosis regulator, BCL2 family member)
- ADAM17 (ADAM metallopeptidase domain 17)
- FUS (FUS DNA/RNA binding protein)
- EXOC6B (exocyst complex component 6B)
- SCD (stearoyl-CoA desaturase)
- ARHGEF2 (Rho/Rac guanine nucleotide exchange factor 2)
- SP3 (Sp3 transcription factor)
- FNDC3B (fibronectin type III domain containing 3B)
- DLGAP4 (DLG associated protein 4)
- FMNL2 (formin like 2)
- FAM114A1 (family with sequence similarity 114 member A1)
- ANXA4 (annexin A4)
- VOPP1 (VOPP1 WW domain binding protein)
- RNF168 (ring finger protein 168)
- SRRM2 (serine/arginine repetitive matrix 2)
- BCL2L1 (BCL2 like 1)
- CDK14 (cyclin dependent kinase 14)
- MYO9A (myosin IXA)
- FHIP1A (FHF complex subunit HOOK interacting protein 1A)
- CAPN2 (calpain 2)

Decreased expression (100):
GAPDH, TMSB10, IFIT2, ZC3HAV1, SPARC, IFIT3, IGFBP3, FN1, MAP1B, ADAMTS6, RIGI, VIM, ABI3BP, CSTB, CDH13, SAMD9, AKAP12, MT2A, COL8A1, RSAD2, ANXA2, ABL2, CACNA2D3, SEMA5A, LDHA,
TRIO, AHNAK, KCNQ5, ZFP36L1, MARCKS, TAGLN2, POTEF, IFITM3, PLOD2, SP100, SQSTM1, MAP4K4, SLC38A1, HSP90AA1, FNDC3A, ASPH, DCLK2, OASL, HSP90B1, IFIH1, IFI6, S100A10, MYOF, PKM, HLA-B,
IFITM1, NUCKS1, LMNA, TEAD1, SOX9, SEPTIN7, PFN1, DDX60, ITGA5, SLC8A1, HILPDA, MT1X, HDAC9, REV3L, CDC42EP3, RBMS3, CD44, CANX, PBX3, PGK1, COL5A1, LOX, ZBTB20, LRRC17, SH3KBP1,
MACF1, TIMP2, SETD5, TRAM2, PLXNA2, STAT1, CUX1, IGF2BP2, BSG, IFI16, UAP1, TPI1, EGFR, PARP14, SORBS2, TAOK1, DKK1, LY6E, BHLHE40, S100A11, ADARB1, PSMD14, GNAS, IFIT1, MRPS6
